# CPC004 PC3 6H-BRD-K36055864 (cycloheximide)-10.0

Organism: Homo sapiens
Source: Enrichr library LINCS L1000 Chem Pert
Set type: genes differentially expressed after treatment with a drug or compound
Resource: https://clue.io/

Up-regulated or higher (125):
TAF1D, GREM2, RENBP, CDH6, CLDN7, BTN2A2, MRPS12, ENPP1, LRPAP1, OGFOD1, DHRS7, ALDH7A1, GRM5, EZH2, SFN, ATP2C1, DLEC1, UBE2C, CACNG5, JPT2, GPR63, ARHGAP35, CLN8, CDC14B, GZMA,
AIF1, DYRK2, H4C4, EIF4E, ABCF2, SYK, F11R, PRCP, BAP1, PNP, DNAH6, LOX, NOX4, FBXO9, SEC23A, RMC1, PSMD9, ATXN1, CARMIL1, TMEM106C, CD59, ITPR2, HNRNPH3, KIF5C, HTT,
CEP72, NPC1, CACNG4, C1orf116, CALU, ATP2B1, GGA2, OR2B2, GCAT, AGO2, UBQLN2, ATXN10, AP2S1, SZRD1, ATP1A1, APOE, BAHCC1, EI24, AQP1, CDK13, ARID5B, NOS3, CERS4, H2AC11, P4HA2,
PAGR1, BNIP3, AURKA, DCAF11, HLA-DOA, AAK1, CRHR1, ADCYAP1, ATP5F1D, APOOL, NFIB, TANC2, FMO2, RAD50, ODR4, PHKB, AMDHD2, ATXN2L, CHD8, CCDC59, H2BC4, TAF1A, FUT4, FBLN1, ALDH18A1,
ATF1, RAB3GAP2, SPAG7, GOLGA1, CCDC6, EIF1AX, FAM174C, BAG4, FGA, GGCX, CD27, GPR107, ARHGAP28, GOLGA2, EMC7, CCND2, CAPN10, COCH, P4HTM, ERAP1, SMNDC1, RASA1, GTF2E2, C11orf71, CEP104

Down-regulated or lower (114):
AAGAB, ABCA2, ACVR1B, ADGRB2, ADH5, ALDOA, AMZ2, ANGEL2, ANKRD12, APOA1, ARHGAP25, ARL3, ASAH1, ASB4, ASF1A, ASPN, ASRGL1, ATP5MG, B3GALT1, BGN, BIRC2, BIRC3, BNC2, BRD3OS, BSPRY,
C19orf53, C3, CABP5, CACNA1C, CACNB2, CBLB, CCND1, CD163, CD2BP2, CD3E, CD6, CD81, CD86, CD8A, CDH3, CEACAM5, CENPC, CEP97, CHD3, CLEC1B, CMAS, COL11A2, COL18A1, COPB2, CTNNAL1,
CTSD, CXCR1, DCLK1, DDX3X, DHRS2, DICER1, DYNC2LI1, EML3, EP300, EPHB1, ERAL1, EZR, FBXL6, FOXO4, FRMPD4, GABRP, GABRR2, GALNT8, GAP43, GJB5, GTF2H3, HDLBP, HEBP1, HEG1, HFE,
HLF, HLTF, HNRNPDL, HOXD11, HSP90B1, HSPH1, IGF2R, IGHM, IL21R, JMJD7, KCNA3, KNG1, KRT12, KXD1, LYRM1, MAPKAPK2, MEAK7, MELK, MRM2, MROH9, MVB12B, NOSIP, NR3C1, NRG1, OR10J1,
PAK6, PAPPA2, PHGDH, PSMC6, RAB21, RAB3GAP1, RECK, RETREG2, RFC2, SUPV3L1, TMEM258, TOP2A, ZNF586, ZNF669
